RGS5
Homo sapiens, Enrichr library LINCS L1000 CRISPR KO Consensus Sigs

Set type: genes differentially expressed after knockdown, knockout, mutation or overexpression of the named gene
Resource: https://maayanlab.cloud/sigcom-lincs/#/Download

Up-regulated or higher (246):
ABAT, ABCB4, ABHD6, ACAA2, ACAT2, ACD, ACKR3, ACTN4, ADCY9, ADGRG2, ADH1B, ADIRF, AGT, AGXT, AKT1, AMDHD2, ANGPTL2, ANKS1A, AOPEP, APOA1, APOC3, ARHGEF10, ASF1B, ASS1, AURKB,
BCHE, BDH2, BGN, BHMT, BHMT2, BMP2, BST2, C4BPB, CALCA, CALCB, CALD1, CARHSP1, CBS, CBX1, CD93, CDA, CDCA4, CDH2, CDIPT, CDKN1C, CDR2, CEBPA, CGA, CHD9, CHEK2,
CLU, COL11A1, COL14A1, COMP, CPE, CPS1, CPT1A, CRIP1, CRIP2, CRK, CTH, CXCL14, CYFIP2, CYP26B1, DCPH1, DENND5A, DHFR, DIO1, DKK2, DNASE1L3, DNMT3A, DOK4, EDNRB, EGLN3, EIF4EBP1,
ELN, ENPP1, EPB41L3, ETS2, F2R, FABP1, FABP4, FBLN2, FERMT2, FGFR1, FZD5, GALT, GAS2, GBP1, GCH1, GOLGA8H, GPC3, GPX3, GRK5, GSTA1, GYG2, HACL2, HAUS7, HERC5, HILPDA,
HIP1, HOOK2, HPD, HPR, HSPB8, IFI44, IFI44L, IFI6, IFIT1, IFIT3, IFRD2, IL11RA, IMPA2, INSM1, IRF7, ISG15, ITPRID2, ITSN1, IVD, JAM3, KCNK3, KHK, KIF14, L1CAM, L1TD1,
LAGE3, LANCL1, LAP3, LGALS3BP, LIMA1, LIMCH1, LMO2, LOX, LPCAT1, LY6E, MAN2A1, MAPT, MATN2, MCAM, MFAP2, MFAP4, MMP2, MRPS30, MTA1, MTTP, MTUS1, MX1, MX2, NAT1, NECTIN3,
NEFH, NEFM, NID1, NINJ2, NPY1R, NQO2, NR1I2, NREP, NSG1, OAS1, OAS3, OASL, OLFM1, PAF1, PAH, PBX3, PCK1, PCYOX1, PDE3B, PDGFD, PDGFRL, PDZK1, PFKL, PGAM1, PGF,
PGS1, PIMREG, PLK1, PLPP1, PLS3, PLVAP, POGLUT2, POLG2, POLR3G, POP5, PRDX2, PSAT1, PTH2R, PTK2, PTTG1IP, QPRT, RARRES2, RASIP1, RBM34, RBPMS, REEP1, RET, RETREG1, RGN, RGS16,
RGS5, RHOB, RMND1, RNASEH2A, RSAD2, SCAF11, SCD, SCGB2A2, SCGN, SCML1, SCRIB, SERPINC1, SERPIND1, SHMT1, SLC22A1, SLC27A2, SLC39A14, SLIT2, SNX11, SOWAHC, SPAG5, ST3GAL1, STK10, SULT1A1, SULT1A2,
SULT2A1, TAGLN, TENT5A, TERF1, THY1, TIMP3, TMEM14A, TMSB15A, TMT1A, TRIM5, TSPAN12, TSPAN13, TTR, U2AF1, UBE2G2, UGT2B17, UPB1, VCAM1, VPS28, XAF1, ZC3HAV1

Down-regulated or lower (245):
ABI1, ACP5, ADAM9, ADAMDEC1, AHSP, AK5, AKT3, ALCAM, ALDH1A1, ALDH3A1, ALOX15B, ALOX5, ANO10, ANXA1, ANXA11, APOC1, APOD, AQP4, AREG, ARL4A, ARMCX1, ARPP19, ASNS, ATP2B1, BAMBI,
BASP1, BCL2A1, BIK, BLVRB, BPIFA1, CA12, CA8, CAPN1, CCL18, CCL20, CD163, CD38, CD59, CEACAM8, CHI3L1, CHI3L2, CHIT1, CHL1, CHPT1, CLDN10, CLDN7, CLDN8, CLEC5A, CMPK1, COCH,
COMT, CPA3, CPSF4, CRYM, CSF2RB, CSTA, CTSD, CTSH, CXCL8, CYBB, CYP1B1, CYP4B1, DEFB1, DEPTOR, DKK1, DLK1, DNAJC7, DRC9, DUSP10, EDEM3, EFHC2, EHF, ELF5, ENC1, EREG,
F3, FAM171A1, FGF13, FN1, FOSL2, FTH1, FXYD3, G6PD, GABRP, GADD45A, GALC, GALNT3, GALNT7, GJA1, GLOD4, GNAS, GOLT1B, GPNMB, GRB7, GYPC, HBD, HIRA, HLA-DQA1, HMGA1, IKBKE,
IL1R1, INAVA, IPO13, IQCK, ITGAM, JAG1, JCHAIN, KLHL24, KLK10, KPNA4, KRT14, KRT15, KRT19, KRT23, KRT5, KRT7, LCN2, LDB3, LGALS3, LMO4, LRRC23, LTF, LYN, MAGEA3, MAGEA6,
MAOA, MAPK1, MB, MBOAT2, MCTP1, MDK, MED24, MEIS2, MICAL2, MLF1, MLPH, MME, MMP7, MMP8, MMP9, MS4A3, MSMB, MUC5B, MYB, MYBPC1, MYO5A, NAMPT, NAV3, NEBL, NKX3-1,
NME5, NOTCH2, NQO1, NRP1, NUP58, NUPR1, OLFM4, PADI2, PCDH9, PDGFC, PDLIM4, PDP1, PERP, PIK3CA, PLA2G7, PLAAT4, PLAUR, PLBD1, PLPP2, PLTP, PNMA8A, POU2AF1, PPM1H, PPP1R15A, PPP3CA,
PRAME, PREPL, PRG2, PRPF18, PSMD3, PSME4, PTK2B, PTX3, QPCT, RAB13, RAD23B, RARRES1, RELN, REXO2, RGCC, RIPK2, RNASE1, RND3, RUBCNL, S100A11, S100A14, S100A8, S100A9, S100P, SAT1,
SCGB1A1, SEMA3C, SERPINB2, SERPINB7, SFRP1, SLC44A4, SLC4A1, SLPI, SMARCD3, SMG7, SMURF2, SNCA, SOD2, SRGN, ST14, SVIL, TACSTD2, TARP, TCN1, TENT5C, TFPI2, TGFA, TGM2, TIMP1, TLE4,
TM9SF3, TMC5, TMEM158, TMEM231, TNNT1, TPD52L1, TPSAB1, TPSB2, TRIM29, TRPS1, TSC22D1, TSPAN1, TSPOAP1, TSPYL5, TUBB2A, VTCN1, WFDC2, WIF1, ZBTB18, ZC3H12A
